# CRCGN011_HEPG2_24H:P13

Organism: Homo sapiens
Source: Harmonizome dataset Carcinogenome Chemical Perturbation Carcinogenicity Signatures
Set type: small molecule perturbation
Association: gene-small molecule perturbation associations by differential expression of gene following small molecule perturbation
Measurement: gene expression by L1000 assay

4-(4-aminobenzyl)phenylamine 20.17 um perturbation at 24 h in HEPG2 (Carcinogenome)

Increased expression (16):
PPP1R13B, CIAO3, PPARG, TLR4, LOC122526780, RRS1, RNF167, AKT1, NVL, CNPY3, INSIG1, SLC35A1, TRIM13, CLBA1, HSPA1A, MAPKAPK5

Decreased expression (25):
LDHD GNAS ADI1 ST6GALNAC2 TARBP1 CDC25B ATP6V1D SLC7A5 PSRC1 CDC42 ECHDC2 WNT16 DDIT4 PRSS58 GOT2 CTRB2 TRIL RUVBL1 BCAP29 CPA1 HCFC2 MEX3C SKI CELA3B CELA3A
